# Quizartinib

Organism: Homo sapiens
Source: Enrichr library LINCS L1000 Chem Pert Consensus Sigs
Set type: genes differentially expressed after treatment with a drug or compound
Resource: https://maayanlab.cloud/sigcom-lincs/#/Download

Up-regulated or higher (243):
ACP5, ADCY3, ADORA2B, AK4, AKAP12, AKR7A2, ALDH1A3, AMDHD2, ANXA3, ASAP2, ATIC, BCL2A1, BHLHE40, CAMK2N1, CASP10, CCL20, CD320, CD40, CDC20, CDCA4, CEACAM6, CEBPG, CH25H, CHST11, CHST15,
CNDP2, CTPS1, CTSH, CTSK, CTSS, CXCL1, CXCL14, CXCL2, CXCL3, CXCL8, DCLK1, DDIT4, DDX21, DDX60, DEFA5, DEFA6, DKK1, DMAC2L, DNAJA3, DUOX2, DUSP4, DUSP5, DUSP6, DUT, EDEM1,
EFEMP1, EGR1, EGR3, EHF, EIF4EBP1, ELK3, ELOVL6, ENC1, ENO2, ENTPD6, ERO1A, EXOSC8, F3, FABP1, FABP5, FAR2, FIS1, FLNB, FOSL1, FST, FZD5, GALE, GALNT1, GALNT12, GALNT3,
GALNT7, GATM, GDF15, GINS1, GMDS, GPI, GPNMB, GPRC5A, GPX1, GPX2, GREM1, GSAP, GSDME, HERC5, HERC6, HES1, HHEX, HK2, HMGA1, HMGA2, HMGCS1, HNMT, HSPA8, HSPH1, ICAM1,
IER3, IFI16, IFI27, IFI44, IFI44L, IFI6, IFIH1, IFIT1, IFIT3, IFITM1, IFITM2, IFITM3, IFRD2, IL13RA2, IL1B, IL1RN, IL6, IMP4, IMPDH2, INHBA, ISG15, ISG20, ITGA6, JCHAIN, KCNJ2,
LAMC1, LAMC2, LAMP3, LAP3, LCN2, LGALS4, LGALS9, LIPG, LRIG1, LY6E, LY96, MAD1L1, MAFF, MAPKAPK3, MARCKS, MCM6, MDK, ME2, MFHAS1, MGLL, MLPH, MMD, MMP1, MMP12, MMP3,
MPHOSPH8, MRTO4, MUC4, MX1, MX2, MYC, NBL1, NETO2, NMI, NOP16, NOP2, NOP56, NRIP1, NT5E, NUPR1, NXT1, OAS1, OAS2, OAS3, ODC1, OLFM4, PCK2, PCNA, PDGFA, PDLIM4,
PER2, PFKP, PHF11, PHGDH, PHLDA1, PHLDA2, PLAT, PLAU, PLAUR, PLBD1, PLPP3, POLR2I, PTX3, PUM3, PUS7, PYCR1, REG3A, RGS4, RIOX2, RNASE1, RNF130, RPIA, RPS6KA2, RRAGD, RRS1,
RSAD2, S100P, SCD, SERINC5, SERPINB2, SFRP1, SLC16A1, SLC1A4, SLC39A14, SLC43A3, SLC5A6, SLC7A1, SMAGP, SOX9, SPHK1, SPRY2, SQSTM1, SRM, STC1, STEAP1, STK39, SVIL, SYNJ2, TFF1, TGFA,
THBD, TJP2, TM4SF1, TNC, TNFAIP6, TNFRSF21, TPD52, TRIB2, TRIB3, TSPAN4, TSPAN8, UAP1L1, UBE2C, UPP1, USP18, WDR12, WDR74, XAF1

Down-regulated or lower (240):
AAMDC, ABCB1, ABCF3, ACAD8, ACAT1, ACTA2, ADAM28, ADGRE1, ADGRG2, AGBL5, AKAP7, AKAP9, AKR1C1, AKR1C2, ANGPT1, ANKMY2, AOPEP, AQP1, ARHGEF3, ARID4B, ATP2B4, ATP5PF, ATP6V1D, ATP8B4, AZGP1,
BAG3, BRD8, BRINP3, BSG, BTG2, C7, CACNA1A, CADM1, CALCA, CCNG2, CD2, CD8A, CDH1, CGA, CHAC1, CHRDL1, CITED2, CLDN10, CLK4, CLU, CNOT8, COBL, COL1A1, COL2A1, COL4A3,
COL5A2, CP, CPT1A, CREBZF, CRTAC1, CRYAB, CTSW, CX3CR1, CXCL12, CYFIP2, CYP26B1, DDB2, DDX3Y, DHRS2, DLD, DMD, DMTF1, DNAJB2, DNAJB4, DNAJC12, DSP, DSTN, E2F2, EAPP, EGFL6,
EHD3, EIF1AY, ENPP1, ERBB4, FAM117A, FAM13B, FAM168A, FAM8A1, FAXDC2, FBLN5, FBN2, FBXO2, FBXO3, FCER1A, FCN3, FGG, FHL1, FLRT3, FLT3, FNBP1, FOXO4, FUBP1, FUT1, GALNT11, GAS1,
GATA2, GBP2, GNAI1, GPM6A, GPX3, GRAMD1C, GSTM3, GULP1, GZMB, HIBCH, HMGN3, HOPX, HOXC6, HPGD, HS2ST1, HSF2, HSPB8, IFT20, IL11RA, IP6K2, ITGAE, ITM2A, ITM2C, KCNMB4, KDM5D,
KLHDC10, KRT14, KRT17, LBH, LILRA4, LRRN3, LUC7L3, MAGEA3, MAP1LC3B, MAP7, MED13L, MED14, MPHOSPH9, MPPED2, MXRA7, MYL6, MYL9, NAP1L2, NELL2, NPTX2, NXN, OBSL1, OCA2, OGA, OGT,
OLFM1, OPN3, PAEP, PCP4, PDE4D, PEG10, PERP, PIK3IP1, PKP1, PLS3, PNISR, PNRC1, PODXL, PPM1B, PRF1, PRKACA, PRKAR2B, PRP4K, PTBP2, PTPN13, PVALB, PXMP2, RAB11FIP1, RARRES2, RBKS,
REEP1, RELN, RFX5, RIDA, RNF11, RPS4Y1, RSRP1, S100A4, S100A8, SAMM50, SCAF4, SCGB1D2, SCGB2A2, SCNN1A, SERPINF1, SERPING1, SESN1, SFTPB, SGCE, SLC1A1, SLC25A20, SLC26A2, SNX1, SOSTDC1, SPATA7,
SPINK2, TARP, TCAF1, TENT5A, TGFB3, TKTL1, TMEM183A, TNNT1, TOB1, TPD52L1, TPM2, TRAPPC2, TRAPPC3, TRPS1, TSPAN13, TSPYL1, TTC39A, TUBB2B, TXNIP, UBB, UBR5, UCP2, UGT2B28, UNC119B, USP24,
VAMP1, VCAN, VNN1, WDR26, WFDC1, WIF1, XYLT1, YPEL5, ZMAT3, ZNF14, ZNF211, ZNF329, ZNF415, ZNF586, ZNF711
